# Azathioprine-20 mg/kg in Corn Oil-Rat-Liver-0.25d

Organism: Rattus norvegicus
Source: Enrichr library DrugMatrix
Set type: genes differentially expressed in rat or human cells and tissues after a compound
Resource: https://ntp.niehs.nih.gov/drugmatrix/

Up-regulated or higher (322):
Abcb11, Abtb2, Acly, Adi1, Akr1a1, Akr7a3, Alad, Ap2m1, Apcs, Apoa1, Apoa2, Apoe, Arf4, Arl1, Aspg, Atad3a, Atp5mc1, Atp5mc2, Atp5mc3, Atp5pb, Atp5po, Avpr1a, Baat, Babam2, Bet1,
Btf3, Bud31, Bzw1, C1h11orf58, C1qbp, C4bpb, Calm2, Cavin3, Ccdc12, Ccdc47, Cd63, Cdc42, Cdh1, Cdo1, CES5, Cib1, Cisd1, Cks1b, Cltc, Cmc1, Col4a1, Comt, Copb2, Cops4, Cops9,
Cox5a, Creg1, Creld2, Cstb, Ctsl, Cul3, Cuta, Cxcl1, Cycs, Cyp2c11, Cyp2c22, Cyp2c6, Cyp2f4, Dcxr, Ddx1, Dnaja2, Dnajc3, Dohh, Dram2, Dynll1, Dynll2, Eef1b2, Eif2b4, Eif2s1, Eif2s2,
Eif3g, Eif4a1, Eif4e, Eif4e2, Eif4ebp1, Eif5b-ps1, Emc2, Emc3, Ephx1, Erp29, Etf1, Fads2, Fam98a, Farsb, Fasn, Fbl, Fkbp11, Gadd45gip1, Gamt, Gar1, Gars1, Gbe1, Gch1, Gck, Gclc,
Gclm, Gdi2, Gjb1, Gnmt, Gnpnat1, Gpat4, Grpel1, Gspt1, Gsr, Gsta2, Gstm1, Gsta3, Gstt3, Gtf2b, Haao, Hao2, Hmgcr, Hmgn1, Hprt1, Hspa8, Hspb8, Hspe1, Insig2, Ipo7, Itih3, Itpa,
Jagn1, Kdelr2, Khk, Lamtor1, Larp4b, LOC302085, Lrpprc, Lsr, Lurap1l, Macroh2a1, Manf, Mcee, Me1, Mgst1, Micos10, Mif, Minpp1, Mogs, Mpnd, Mrpl15, Mrpl16, Mrpl17, Mrpl41, Mrpl43, Mrps14,
Mrps16, Mrps25, Mrps30, Mrps7, Msrb1, Myd88, Myh9, Naxe, Ndufa5, Ndufb11, Ndufb5, Ndufb8, Nek7, Nifk, Nipsnap1, Nit1, Nme1, Nme2, Npm1, Nqo1, Nr0b2, Nsdhl, Nsun2, Nupr1, Osbpl9,
Osgin1, Pah, Papolb, Pbld1, Pcbp1, Pdlim1, Pfdn1, Pgam1, Phb2, Phpt1, Pkp2, Plrg1, Pmvk, Pon1, Pop7, Ppa1, Ppif, Ppp2ca, Ppp2r1b, Prdx1, Psma1, Psma4, Psma5, Psma6, Psmb2,
Psmb3, Psmb7, Psmc1, Psmc2, Psmc4, Psmc5, Psmd12, Psmd13, Psmd3, Psmd4, Psmd6, Psmd9, Psme1, Psme2, Psph, Pttg1ip, Pum3, Rab11a, Rab38, Rab5if, Rack1, Ran, Rbbp7, Rbis, Rbm10,
Rbm25l1, Rbp1, Rcbtb2, Rcl1, Rdh11, RGD1561181, RGD1563521, RGD1564906, RGD1565157, RGD1565889, Rheb, Rpl10, Rpl10a, Rpl23, Rpl39, Rpl6, Rps10, Rps11, Rps15, Rps19, Rps20, Rps3a, Rps6, Rps8, Rpsa,
Rraga, Sar1b, Scarb1, Sdf2l1, Sdhb, Sec11a, Sec22b, Sec23b, Selenop, Serf2, Serp1, Sf3b2, Sgf29, Shmt2, Slc19a2, Slc25a3, Slc2a2, Smad5, Smim14, Sod1, Spcs3, Srm, Srsf11, Ssr2, St3gal6,
Sub1, Tbca, Tcp1, Tfg, Timm10, Timm13, Timm17a, Timm23, Timm8a1, Tmed9, Tmem126a, Tmem147, Tmem97, Tpt1, Tram1, Trim28, Trir, Tsku, Tspan12, Tst, Ttc1, Tuba1b, Tubb4b, Txn1, Uba2,
Ube2b, Ube2f, Ube2v2, Ube2z, Ubl4a, Ubqln1, Ufsp2, Upb1, Urah, Use1, Uso1, Usp5, Vdac2, Vdac3, Vps29, Wbp2, Wdr12, Xirp1, Yipf5, Ywhag, Zfand6

Down-regulated or lower (278):
Tmem14c Cxxc5 Aldh6a1 Csad Tacr1 Aldh3a2 Slc22a18 Map2k5 Itm2c C2 Cpq Mst1 Vegfa Rpl32 G0s2 Icam1 Lhfpl3 Rida Ebpl Fabp1 Fmo1 Akr1c14 Eci3 Hadh Jade1
Nudt7 Fmo3 Agt Fabp7 Ddc Asgr2 Apoc1 Nnt Nlgn2 Cpt1a Asic3 Cebpa Dgat2 Slc27a2 Slpi Lipc Rpl35a Ahcy Prdx4 Puf60 Plau Depp1 Decr1 Lamp2 Hmga2
Asgr1 C3 Srd5a1 Vtn Gk Dapk1 Rdh10 Crat Fgb Smpdl3a Pts Rarres2 Tspan31 Pgap6 Fbxo9 Bach1 Tob2 Hsd17b10 G6pc1 Nr1h3 Ldhal1 Slc25a25 Aadat Wbp1l Dusp2
Adhfe1 F10 Stac3 Uqcrh Msmo1 Perp Mgat3 Faap24 Acat1 Atp5f1c Acaa2 Mat1a Lamtor2 Acox2 Nr1h4 Pnrc1 Bsg Inhbe Cyp2a2 Enpp3 Plg Acad8 Acadm Ang Slc25a30
C17h6orf62-ps1 LOC120101643 Otc Ehhadh Mxd4 Acaa1b Azgp1 Tmem176a Acox1 Zfp36l1 Sparc Amfr Ppp1r3c Dlc1 Dio1 Cyb5a As3mt LOC120102456 Aox1 Hpn Cfi Akr1d1 Isca2 Mrps5 Pnp
Tomm22 Cyp7a1 Akap4 Apoa5 Gdf15 Ftcd Gusb Serpina10 Stat2 Plpp3 Clu Cpt2 Mfsd2a LOC679725 Oaf Acsl4 Cp Adh1c Cmbl Cyp2e1 Hacl1 Cideb Retsat Atp5f1a Cmpk1
Reln Glul Pigr Ephx2 Stmn1 Hibadh Os9 Herpud1 Fbxw5 Serpina3n Mrfap1 Pgk1 Pgrmc1 Pmpca Nrep Ugp2 Dmgdh Acp3 Id2 Macrod1 Hsd17b6 Acsl1 Tgoln2 Tmem150a Slc25a20
Cpb2 Lcat Grhpr Etfb Arhgef19 Hrg Ankrd46 Prodh2 Abhd14b Abcc6 Fetub Ddx6 Ppp4r3a Serpind1 Sdf4 Sert1 Echs1 Ugt2b15 Vps51 C13h1orf115 Clpx Fcgrt Fads1 Serpina3m Pdia3
Ei24 Katnbl1 Cyp3a18 Adtrp Atp13a1 Mtarc2 Rai14 Plbd2 Cyp8b1 S100b Adora3 Agxt2 C1qc Acadvl Fth1 Cyp1a2 Pxmp2 Prph Ctsh Aadac Sult2a1 Anp32a Tpsb2 Adh4 Ccl6
Serping1 Slc37a4 Lrp1 Tmbim6 Pth2r Itih4 Popdc2 Pon2 Ibsp Pccb Txnip Acp2 Hmgcs1 P4hb Scp2 Crot Hsd17b2 Ces1c Rdh16 Cxcl12 Hadhb Pabir1 Slco2b1 Pck1 Chpt1
Rpl18 Gc Smpd1 Rnase4 Sult1a1 RT1-Da Selenof C1s Banf1 Bri3 Glod5 Dhrs1 Amacr Optn Ldha Nrbp2 Orm1 C4bpa Sdhd Pld2 Cyp3a23-3a1 Fah Agpat2 Acads Fzd5
Suclg1 Spp2 Kcna2
